# ILK_activemutant_78_GSE25729

Organism: Homo sapiens
Source: Enrichr library Kinase Perturbations from GEO
Set type: genes differentially expressed after knockdown, knockout, mutation or overexpression of the named gene
Resource: http://www.ncbi.nlm.nih.gov/geo/

Up-regulated or higher (300):
ABHD13, ABHD14A, ABHD4, ABHD8, ABI2, ABLIM2, ACBD6, ADIPOR1, AKR1A1, ALDH18A1, ANXA4, APC, APH1A, APH1B, APOE, ARL5A, ARL6IP1, ARMH4, ASB12, ASH1L, ATRX, AZI2, BCAP31, BCL7B, BICRAL,
BIRC6, BKGD, C12orf57, C1QTNF9B, C6orf120, C6orf62, CAP2, CAPZA2, CASK, CCDC59, CCDC80, CCT7, CD163, CD2AP, CD47, CDC50A, CDK13, CDK7, CFI, CHCHD6, CHD3, CHMP4B, CHUK, CLDND1, CLK1,
CNIH1, COL6A1, COL6A2, COQ8B, COX7A2L, CRTAP, CSAD, CSTF2, CTSB, CUL2, CYB561D2, DDB1, DDB2, DDX3X, DENND1A, DHDDS, DHX16, DLL1, DNAJC14, DOLK, DSTN, EBF1, ECM1, EEF1A1, EEF1B2,
EFTUD2, EHBP1, EID1, EIF3I, ELOF1, EMILIN2, ENPEP, ENTREP1, ERI1, ESCO1, EXOSC8, EXT1, FAM193A, FAM8A1, FBXL12, FEZ2, FGD4, FHIP2B, FIG4, FKTN, FLI1, FMO1, FMO5, FN1, FUNDC2,
GDE1, GID8, GJA3, GMPR2, GNA12, GNAQ, GNPDA1, GPAA1, GPS1, GPX8, GRK2, GRN, GRSF1, GSK3B, GSTM4, HABP4, HECA, HIC1, HIPK3, HIVEP1, HNRNPH2, HNRNPR, HPCAL1, HTRA2, ILK,
ITCH, ITFG1, KCTD10, KGD4, KLF11, KRCC1, KRIT1, LAPTM4B, LMTK2, LOC102288414, LRATD2, LRP1, LRRC3B, LSM6, MAP3K3, MAPK1IP1L, MAPK3, MARCHF3, MARCHF8, MBD2, MCEE, MCRIP1, MERTK, METAP2, MMGT1,
MOSMO, MOSPD2, MRC1, MRPL16, MTMR2, MTMR6, MUM1, MXD4, MXRA8, MYD88, NAP1L1, NDFIP1, NDRG4, NEK9, NFATC4, NIBAN1, NRDC, NRTN, NUS1, OTUD6B, OTUD7B, OXLD1, OXR1, PANK2, PAX1,
PBXIP1, PCBP2, PCGF5, PCNX1, PDAP1, PDCD4, PDCL3, PDZD8, PEAK1, PGPEP1, PHF20L1, PHF21A, PKIG, PLOD3, PLPBP, POLB, POLE3, POLL, PPCDC, PPIA, PPM1G, PRAF2, PRPF39, PSIP1, PSMC4,
PTEN, PTGR3, PTRH2, RAB28, RAB29, RAD23B, RARRES2, RASD1, RBM7, RBPJ, RCSD1, RFXANK, RHOT1, RILPL1, RMND5A, RNF103, RNH1, RPL23, RPL5, RPS11, RRAS, RSPRY1, RTCA, RTN4, SAMM50,
SCAF8, SCAMP1, SCPEP1, SEC24D, SECISBP2L, SELENOM, SELENOP, SELENOW, SEPTIN9, SERINC5, SERPINB9, SFT2D2, SH3BGRL2, SLC9A6, SMAD1, SMAD4, SMIM14, SNAPIN, SORD, SPPL3, SREK1, SRGAP2, STAR, STAU2, STX12,
STX17, STX4, SUFU, SUOX, SVBP, SWAP70, TAF9, TANC1, TBC1D22A, TBC1D2B, TBL1X, TCN2, TEK, TET2, TIMP2, TLE6, TLK2, TM9SF3, TMEM230, TMEM234, TMEM63A, TMEM87B, TMEM98, TNIP2, TRAPPC12,
TRNAU1AP, UBALD2, UBE2K, UBE3A, UBL7, USP14, VIRMA, VPS37B, WBP1, WDR6, WDR91, WTIP, WWTR1, XTBD1, ZBED6, ZBTB20, ZFP90, ZMYM4, ZMYND8, ZNF426, ZNF512, ZNF518A, ZNF593, ZNF644, ZZEF1

Down-regulated or lower (300):
ORC3, DGAT2, SNRPA1, GOT2, FHL2, ALPK3, PSMC5, EMC3, TM9SF4, TAB3, AGFG1, APBA1, RAB7A, SCRN3, SF3B1, SAMD1, SPTAN1, NDC1, PALS1, LAMTOR4, YRDC, CUL3, HSF1, MAP2K4, ENSA,
GAB2, UGP2, EIF3A, TMEM9B, HK2, EHD4, PSMD2, ENO3, EIF5B, INTS14, DGAT1, ARHGEF12, CAST, TARDBP, TOMM20, ZNF236, PDHB, MRPL28, SPAST, ZDHHC18, TARS2, LARP7, ZKSCAN3, ATP1A2, ESRRG,
WDR26, RAF1, NAPG, DCAF13, SSNA1, CKM, PGGT1B, WDR77, BCAR3, SRM, BCLAF3, SYNGR2, STAG1, RCHY1, TMEM208, TRAPPC8, DUS3L, INSIG2, PUS7L, DNAJB12, HNRNPA0, CDC37L1, SNU13, INTU, INTS5,
TIMM21, CXXC5, RAB3IP, KIFBP, RPL18, RNASEH2C, MSRA, DUSP10, TECR, PPDPF, STEEP1, REEP5, FBRS, OSBP, SLC25A46, GOLGA5, C1orf174, ALKBH5, MPI, EIF4E2, TFIP11, STAT5A, PIN1, SPRYD7, ARF6,
KTI12, MN1, WBP4, SLC20A2, FNDC5, GCDH, FBXO31, ODC1, SIN3B, DNAJC9, PRPF4, TOMM40, DCAF12, CRK, NKIRAS1, MTX1, VPS4A, NUP58, PPP2R3A, HCCS, SNAPC3, FLOT1, NUDT13, TCOF1, SLC39A7,
IK, CMSS1, SLC25A40, UBAP2, NOP56, DOCK5, PANX1, CAPRIN1, MRPS17, RNF146, PRPF19, HOMER1, GNPNAT1, ACIN1, RNF14, CTBP1, HACD3, CSNK1A1, C12orf43, SRP14, EMC6, DCBLD2, DTYMK, DFFA, SLC26A2,
SON, TRIM32, MTMR1, NCKAP1, UFD1, ANXA11, TXN, ICE1, ZFYVE9, TMEM126A, MRPL44, PAFAH1B2, DELE1, PIGM, G3BP1, NAA50, CARNMT1, DENND1B, BRIX1, RARS2, BCCIP, DNAJA2, DAGLA, TRIAP1, NSUN2,
OSBPL2, FHIP1A, QKI, CYCS, GTF2F1, UBP1, PNO1, APAF1, RBMS1, LCMT1, LRRC59, FBH1, POLR2M, MON2, ZNRF1, SMARCA4, RXRG, NCOR1, IFNGR2, EXOSC10, PEX7, SLC12A7, KPNA2, CCDC6, SLC25A4,
VPS36, SIK3, SMARCD3, FRMD6, LARP4B, TMEM52, FAF1, ACTR8, HEATR3, GSPT1, POLR2B, GRAMD2B, TIMM10B, TMEM256, GAA, SPRYD4, CCDC107, SLC11A2, MED19, CCSER2, FLYWCH1, RAB3GAP1, TECRL, MAN1A2, ACAD11,
PARL, MAP2K3, U2SURP, NDUFAF7, NPEPL1, RRP1B, C11orf58, TBC1D12, RAPGEF4, RAB18, IRF2BP1, GOLPH3, NKX2-5, GPHN, PGAM5, CNKSR1, TMEM8B, DNAJC5, ARPP19, ZNF142, TIMM44, HNRNPU, TEX261, ECSIT, SUSD6,
LETM1, OBSCN, ENO2, C7orf25, AOPEP, KIF16B, RCL1, AP3M1, TMED10, SORBS1, PPM1B, SRP9, WDR7, ATG9A, UTP15, EXOSC7, IPO4, SSR2, NPRL2, GLT8D1, RPL3L, PCBD2, PARD3, MYBBP1A, MTG2,
LPCAT3, SRRT, NAE1, ATG5, UFSP2, FBXO7, NQO2, UBA3, PDP2, NDUFAF3, RSL1D1, CARMIL2, ELP1, ROGDI, RNF128, RAP1A, DSP, EIF3G, M6PR, SLC35B1, SLC25A12, SYVN1, KIDINS220, HAPSTR1, NDUFB10

Study: GSE25729
